Organism: Rattus norvegicus
Source: Enrichr library DrugMatrix
Set type: genes differentially expressed in rat or human cells and tissues after a compound
Resource: https://ntp.niehs.nih.gov/drugmatrix/

Up-regulated or higher (285):
Abcb6, Abra, Acaa2, Acadl, Acadm, Acads, Acadvl, Acox1, Actn2, Adam15, Adprhl1, Alas1, Aldh3a2, Anxa5, Ap2m1, Apbb2, Araf, Arhgap21, Arrdc2, Asb8, Atf3, Atp1b1, Atp5mc2, Atp6v0e2, Bag3,
Bag6, Baiap2, Bpnt1, Btbd10, C19h1orf198, C1h11orf58, C1qbp, Calm2, Cav1, Ccl5, Ccnd2, Ccng1, Cd63, Cdip1, Cdv3l1, Chchd3, Cidea, Cisd3, Clic5, Clk4, Clu, Coa5, Cog2, Cops4, Coq3,
Coq7, Cox10, Cox17, Cox5a, Cox6a2, Cox7b, Cpt1b, Crat, Cryab, Cs, Csrp3, Ctsd, Cuta, Cyp4b1, Dab2ip, Dennd2b, Dennd5a, Depp1, Dhrs7c, Dlat, Dmac1, Dnajc15, Dot1l, Dsp, Dusp3,
Eci3, Efs, Ehd2, Eif2s1, Eif5, Eif5b-ps1, Elmo2, Enc1, Fabp4, Fam107a, Fbxw5, Fh, Fhl1, Fkbp5, Flna, Fmc1, Fth1, Furin, Git1, Gpihbp1, Gstp1, Guk1, Hadhb, Herpud1, Hipk1,
Hipk2, Hltf, Hnrnpk, Hrc, Hspb6, Hspb7, Hspb8, Hspe1, Ifngr1, Irak1, Itga7, Itgb1bp2, Ivns1abp, Jade1, Jam2, Jtb, Kcnt1, Khdc4, Klc1, Klc2, Klf9, Kmt2b, Lamp1, Lamtor1, Ldb3,
Ldha, Ldhb, Lgals3, Lmcd1, Lmod2, LOC100125365, Lrg1, Lrpprc, Macrod1, Man2c1, Marcks, Mast4, Mdh1, Mfn2, Mgp, Mims1, Mlycd, Mtarc2, Mtus1, Myh11, Myh9, Mypn, Naxe, Ndufa10l1, Ndufa3,
Ndufaf8, Ndufb10, Ndufb7, Ndufb8, Ndufv2, Nedd8, Nek7, Nit2, Nlgn2, Nnt, Nomo1, Nploc4, Npm1, Nrbp2, Obscn, Ola1, Pcbp4, Pdk4, Penk, Per1, Pfdn2, Pfkm, Pgam1, Pgk1, Pgp,
Phldb1, Phospho1, Pitpnb, Pkp2, Pla2g5, Plaat3, Plcg1, Pmpca, Pnpla2, Poglut3, Pola2, Popdc1, Popdc2, Ppfibp1, Ppp3r1, Ppp4r1, Prdx2, Psmb3, Psmc1, Psmc2, Psmc4, Psmd11, Psmd12, Psmd2, Psme1,
Psme4, Psmg1, Ptp4a3, Ramp2, Rangrf, Rapgef5, Rbis, Rbpms, Resf1, Retsat, RGD1561181, RGD1564906, Rgs5, Rheb, Rpl10, Rpl12, Rpl32, Rpl39, Rpl6, Rps15, Rps17, Rps3a, Rps6, Rtl8a, S100a4,
S100a9, Samm50, Scn7a, Sert1, Sertad1, Sesn1, Shank3, Slain2, Slc16a1, Slc25a3, Slc25a30, Slc2a4, Slc38a2, Slc4a3, Smad5, Smtn, Sod1, Sparc, Spetex2gl1, Spop, Sptbn1, Srrm2, Stt3b, Sugp2, Sult1a1,
Swi5, Tbce, Tcp1, Tfam, Tfrc, Tgm2, Tle5, Tln1, Tmed2, Tmed9, Tmem14c, Tmem65, Tnfrsf12a, Tnks2, Tns1, Tob2, Tpd52l1, Tpt1, Trak2, Tst, Ttn, Txnip, Ube2j2, Uqcrc2, Urod,
Use1, Vdac2, Vegfb, Vim, Wbp1l, Wdr13, Xirp1, Xpo7, Yaf2, Zfp219

Down-regulated or lower (314):
Abtb2, Acat1, Acta1, Acta2, Adamts1, Adora3, Agl, Agrn, Ak3, Akap4, Akr1b1, Alas2, Aldh6a1, Anapc5, Anp32e, Apln, Arf4, Arl8b, Atp5f1a, Atp5f1c, Atp5f1d, Atp5mc1, Atp5mc3, Atp5pb, Bgn,
Bpgm, Brd2, Bri3, Btbd1, Btf3, Btg2, Bud31, Bzw2, C1h19orf12, C1qa, C1qb, C1qc, Calm3, Cavin1, Cavin3, Ccdc80, Ccl2, Ccl6, Ccni, Ccnt2, Cd1d1, Cd48, Cd74, Cdc42, Cdc50a,
Cdc5l, Cert1, Cfl1, Chpt1, Ciao2b, Cisd1, Ckm, Clcn1, Clic2, Clta, Col14a1, Col6a1, Col6a3, Cops9, Coq9, Cox14, Cox7a2l, Cox8b, Csde1, Cstb, Ctbp1, Ctdsp1, Ctnnal1, Cul3, Cxxc5,
Cycs, Dnaja2, Dnajc9, Dnpep, Doc2g, Dram2, Dusp2, Dusp7, Dync1i2, Dynll1, Eef1b2, Eef1g, Egln3, Emc2, Esd, Fam162a, Fblim1, Fem1b, Fez2, Fgl2, G0s2, Gask1b, Gbe1, Gdi2, Gfm1,
Gfpt2, Gja1, Glul, Grpel1, Gtf2h5, Hadh, Hbs1l, Hcfc1r1, Hibadh, Hk1, Hmga2, Hopx, Hprt1, Hsbp1, Hspb3, Id3, Igfbp5, Immt, Inpp5a, Itm2c, Kgd4, Krcc1, Lage3, Lamb1, Lamtor2,
Ldhal1, LOC120102456, LOC690109, Lrrfip1, Ltbp4, Lyz2, Maf1, Map4k3, Mavs, Mfge8, Mmp2, Mpc1, Mrfap1, Mrpl16, Mrpl28, Mrpl3, Mrpl41, Mrpl43, Mrpl45, Mrpl53, Mrps16, Mrps23, Mrps25, Mrps28, Mrps30,
Mrps35, Mrps5, Mrps7, Mtmr2, Mtx2, Myadm, Mybpc3, Myl3, Nap1l4, Ndufa5, Ndufb11, Ndufb5, Ndufs2, Ndufs6, Ndufs7, Nek9, Nfe2l2, Nfib, Nme2, Nol3, Nptn, Nptxr, Nrep, Osbpl9, Pabir1,
Pacc1, Pacsin2, Papola, Papolb, Pcbp1, Pcsk7, Pdcd6, Pde4dip, Pdk1, Pecr, Perp, Pfdn1, Pgap6, Phb2, Pkig, Pklr, Pln, Plpp3, Pmp22, Pmvk, Pnrc1, Pnrc2, Pole4, Postn, Ppa1,
Ppp1r3c, Ppp2ca, Ppp2cb, Prc1, Prkar1a, Prkd3, Prph, Psenen, Psma4, Psmb4, Puf60, Pxmp2, Pyroxd2, Qki, Rab28, Rab5if, Ran, Rbbp7, Rbm18, Rere, Rhoc, Rhot1, Rnase4, Rnf7, Rpl23,
Rpl29, Rpp14, Rps11, Rps19, Rps20, Rps5, Rps8, Rpsa, Rrad, Rrp7a, Rsl1d1, S100a16, Sar1b, Schip1, Sdcbp, Sdhd, Selenof, Selenop, Selenow, Serp1, Sgcb, Sh3bgr, Sirt5, Slc25a4, Slc35f5,
Smad4, Smap2, Snn, Snrnp27, Snrpb, Snw1, Sorbs1, Sorbs2, Sox18, Sparcl1, Spink8, Stat3, Stmn1, Sub1, Dst, Sypl1, Tacr1, Tagln2, Taldo1, Tardbp, Tbca, Tceal8, Tigar, Timm10, Timm23,
Timm8a1, Tmcc2, Tmem11, Tmem256, Tmem38a, Tmod1, Tmod3, Tnfsf12, Tnni3, Tomm20, Tpm1, Tpm4, Trim72, Tsc22d4, Tsen34, Tspan12, Tspan3, Tubb4b, Tubb5, Uba2, Uba3, Ube2b, Ube2g1, Ube2g2, Ubl3,
Uhrf2, Uqcc2, Uqcrh, Vegfa, Vmp1, Vps51, Wsb2, Ybx1, Ybx3, Ywhah, Zc3h15-ps3, Zfand6, Zfp36l1, Zfp638

Gene list: Etidronate-1005 mg/kg in Water-Rat-Heart-5d
